# PTK2B knockdown 96h A549

Organism: Homo sapiens
Source: Enrichr library L1000 Kinase and GPCR Perturbations
Set type: genes differentially expressed after knockdown, knockout, mutation or overexpression of the named gene
Resource: https://clue.io/

Up-regulated or higher (300):
ABCD2, ACAP2, ACTL7A, ACVR2B, ADAM8, ADAMTS6, ADARB2, ADCY10, ADORA1, ADRB2, AICDA, AJAP1, AKAP13, AKAP17A, ALDH1L1, ALDOC, ALOX15, ANGEL2, ANKRD34C, ANKRD7, ANP32CP, AP5S1, ARR3, ASIC2, ATN1,
ATOSB, ATP1A3, ATP5F1A, ATP8A1, B3GALT5, BAG4, BAZ2A, BCKDHA, BCL2, BMP3, BMX, C11orf21, CACNA1E, CACNB2, CADM3, CADPS, CASP4, CBL, CCDC88C, CD22, CD40LG, CDC42BPB, CDKL5, CDKN2B, CDON,
CEP41, CEP83, CHMP1B, CNOT2, COQ8A, CSH1, CSHL1, CTNNA3, CYB561, CYP2F1, CYRIB, DIO2, DLG1, DLG4, DLX4, DNAJA4, DNASE1, DRD1, DRICH1, DUOX1, DUX4L8, DYRK1A, EEA1, EFR3B, EGFR,
EIF3A, EIF4G1, ELF4, ELMO1, EMSY, ENTPD1, ERN1, ETV2, EXOC6B, FAM204A, FAM215A, FAM234B, FAM32A, FASN, FBXO21, FER, FOXD3, FPR2, FTSJ3, GAD2, GALE, GDF11, GFM1, GIPC1, GOLGA8G,
GPR135, GPR162, GPR31, GRM7, HBEGF, HLA-DRB4, HMGN1, HOXB8, HRH3, HS2ST1, HS3ST1, HSP90AB1, HTR2C, IFI44, IFNA16, IFNA6, IGF2-AS, IL16, IL18R1, IL18RAP, INCENP, INHA, INHBA, INVS, IPO8,
ITPKA, JAK3, KCNC1, KDM4A, KIAA0319, KIF1C, KIF26B, KIR2DL1, KLF11, KLF8, KLHL35, KMT2D, KRTAP4-7, KSR1, LAIR2, LARP4, LDHAL6B, LENEP, LGALS13, LILRA1, LINC00260, LINC03124, LOC100093698, LOC100131532, LOXL3,
LPCAT3, LRRC1, MAP3K7, MAPK4, MAPK8, MASP2, MCOLN3, MED12, MED25, MEFV, MGAT1, MLXIPL, MMP25, MMP27, MPPED2, MRPS18A, MSL3, MTMR10, MTSS2, MYB, MYO9B, N4BP2L2-IT2, NADK, NCALD, NCF2,
NCF4, NCR1, NHERF2, NOL10, NOTCH3, NPAS3, NPVF, NXF3, OFD1, OR2H2, OR2S2, OR3A3, OXCT2, PAK1, PAMR1, PAWR, PCDHB12, PCNP, PDE4B, PDE6A, PFDN4, PGS1, PHLPP1, PLAC4, PLEKHG3,
PLSCR4, PPIL6, PRDM2, PREX2, PRKCG, PRSS12, PSMD5, PTGER3, RASAL2, RBMXL2, RCVRN, REPS2, RFX1, RGS6, RIF1, RLF, RMI1, RMND5B, RNASE2, RNF2, RNF32, RPGRIP1, RPS15, RPS17, RUBCN,
SCAND2P, SCN8A, SCRT1, SEC24D, SEC31A, SERPINA3, SGCD, SHC1, SHISAL1, SIAH1, SIGLEC5, SIGLEC8, SLC12A5, SLC12A6, SLC22A4, SLC26A1, SLC35A5, SLC4A5, SMAD4, SMAD5-AS1, SMIM2, SNRPD2, SNTG2, SOX30, SPTLC2,
ST8SIA5, SYDE1, SYT12, TAF4B, TAPT1, TARS2, TAS2R7, TBC1D30, TBX6, TEX15, TEX41, TIPARP, TJAP1, TMEM165, TMEM70, TMEM8B, TNFSF11, TNMD, TNPO3, TP63, TPSG1, TPT1P8, TRAPPC6A, TRIM52, TRMT44,
TSHB, TTLL1, TUBB6, TUBB7P, USP2, USP49, VANGL1, VWA7, WDR44, WHRN, WNT6, ZFHX2, ZNF177, ZNF224, ZNF236, ZNF324B, ZNF34, ZNF407, ZNF419, ZNF484, ZNF518A, ZNF606, ZNF7, ZNF81, ZNF821

Down-regulated or lower (300):
A4GALT, AARS1, ABCB9, ACP5, ACTR5, ADAR, ADRA2B, ALK, ALOX12B, ALOXE3, ANKRD2, ANKS1A, APH1B, API5, APOC4, APPBP2, ARAF, ARSD, ASCC3, ATG10, ATP1B1, ATP5IF1, BBLN, BIN3, BMP6,
BORA, BORCS8, BRD3, BTN1A1, BUD31, C11ORF48, C1orf174, C1QTNF1, CA5A, CAMLG, CAPN10, CARS1, CASKIN2, CBX5, CCDC134, CCDC28B, CCDC86, CCDC91, CCL21, CCL24, CCT2, CD177, CD2BP2, CDC23, CDC37L1,
CGREF1, CHRNA4, CHST15, CLN6, CLTA, CNTN1, COBLL1, CRCP, CRNN, CRY2, CRYBB2P1, CRYGA, CTF1, CTNS, CTSD, CUL1, CX3CR1, CXCR6, CYP2R1, CYP2W1, CYP3A43, DBR1, DCAF1, DHFR, DOK3,
DOK4, DPEP1, DUSP14, ECEL1, EDA2R, EEF1E1, EIF2AK1, EIF4A2, EIF5A, EMC3, EPHX2, ERCC6L, ESS2, ETS2, EVPL, EXOSC2, F12, FAHD2A, FAM53B, FBXO40, FBXW10B, FLJ11710, FPR3, FUT3, FUZ,
GALK2, GARS1, GDF15, GLI1, GLRX3, GNG3, GP9, GPC4, GRAMD4, GRM2, GTF2F1, GTF2IRD1, GZMM, HAAO, HAUS5, HDGF, HEATR3, HEMK2, HEYL, HGC6.3, HLA-DMA, HMGB3P1, HMGXB3, HNF1A, HNRNPUL2,
HSPB1, HSPB2, ID1, IFI30, IFNA7, IGHG1, IGKV1D-8, IMP3, IMPDH2, KCNC4, KHK, KIAA0232, KIAA1661, KLK13, KLK2, KNOP1, KPNA2, KPNA3, KRT33B, KRT8, KRT83, KRT85, LCAT, LCMT1, LGI2,
LOC100129648, LONRF3, LRCH4, LRRC47, LUC7L, MAP6D1, MAPK8IP1, MAT1A, MATN1, MGAT4B, MLANA, MLEC, MMP17, MRPL20, MRPS11, MRPS34, MSRB1, MTHFR, MTMR3, MTRR, MYO1B, MYO1C, NAP1L4, NAPG, NCLN,
NET1, NF2, NFE2L2, NGLY1, NIPA2, NIPSNAP1, NKX2-8, NME3, NPRL3, NRG1, NRIP2, NSMCE4A, NUP50, OR7A17, OSGEPL1, OXA1L, PARD6B, PBLD, PCDHA10, PDE7B, PEX5, PHF10, PHOX2A, PIDD1, PIN1P1,
PKD1P1, PLEKHB2, PMS2P3, POLR2F, POLR3K, POU6F1, PPFIBP1, PPP1R10, PPP2R5A, PRKACG, PRMT7, PSME2, PTCH2, PTDSS1, PTDSS2, PTPRS, PUF60, PYCR3, PYHIN1, RANBP10, RBFOX2, RBM39, RECQL5, RER1, RIPK4,
RNF40, RPLP1, RPN1, RPS14, RPS2, RPS28, RYK, SAMD4A, SCAMP2, SCIN, SCUBE3, SGCB, SH3BP2, SLAMF1, SLC16A6, SLC16A8, SLC27A5, SLC35E1, SLC6A4, SLC9A3, SMAD6, SMAD9, SNRNP70, SNX11, SPAG9,
SPG21, SPG7, SPRR2C, SPTBN2, STX17, STX18, STYXL1, SUZ12, SYT1, TAOK2, TBC1D9B, TBKBP1, TBL2, TBXT, TEX264, TLN1, TMEM242, TMEM59L, TMEM80, TMPRSS2, TP53TG5, TRAIP, TRBC2, TRMU, TSG101,
TSPAN1, TSPO2, TSR1, TSSK1B, TTC12, TTC23, TTC38, TUBA4A, TYMS, TYW1, UBB, UCHL5, ULBP2, UNC5C, USP15, USP27X, VSIG10, VSTM4, WASF2, ZDHHC6, ZFP36L1, ZGPAT, ZNF783, ZNF862, ZWINT
